Set: CLASP2
Organism: Homo sapiens
Source: Harmonizome dataset CM4AI KOLF21J CRISPRi Gene Perturbation Atlas
Set type: gene perturbation
Association: gene-gene perturbation associations by differential expression of gene A following perturbation of gene B
Measurement: gene expression by RNA-seq
cytoplasmic linker associated protein 2.  (NCBI Entrez Gene Database, 23122)

Increased expression (256):
ZNF99, NRAP, DSG3, PAX6, PRL, MEI1, NFAM1, GRIA2, SHCBP1L, FBLN7, REN, BRINP2, TBX18, TMEM151A, SLC22A10, RNF17, P3H4, LRRD1, VTN, AKAP14, IGFL3, TXNDC8, DNASE1L2, TSGA13, HGD,
GCKR, ZNF791, HAS1, CRYGA, PTK6, MPL, MPO, BMP5, MYO16, CYP27B1, OR2B11, EVPL, RNASE9, EBI3, UCP3, TREML2, ABCG5, BHLHE40, USP50, FSCN2, CD68, RLN1, F2, PLK5, CCDC38,
GNG13, SPINK13, OR5A2, FAM3D, OR56B2, SMIM41, GNGT2, ELFN2, DDC, OTOA, ELOVL3, ASB11, SRGN, SPRR2A, SPRR2F, ABCC11, GPRASP3, HJV, SPEGNB, H2BK1, LCE7A, CFAP97D2, H4C14, H3-7, MINDY4B,
H3C3, MUCL3, SPATA46, CALHM5, TMPRSS7, KLB, CYLC1, LZTS3, APOBEC4, CXCL14, MEOX1, CD40, GAPDHS, EDAR, IRF8, VIT, PCDHB10, LIPK, S100B, VCX3A, RDH8, PCP4L1, GATA3, TBC1D9, ATP6V1G3,
CCDC42, HNF1B, LTF, PRG4, TMEM119, SAMD12, OR2A7, ACSM4, ADORA3, KIF7, HSPA1L, HOGA1, DGCR6, WFDC1, WFDC8, ADAM7, CLEC4E, C22orf42, FOXE3, C11orf96, SPATA3, OR13A1, CALML6, SMIM22, STAB1,
BMX, TSNAXIP1, NLRC3, C18orf63, GSTT2B, BTNL2, C11orf91, NUPR1, CCL15, TSPAN19, COX5B, ESPNL, TM4SF19, ACSS1, EOMES, NPM2, UPK1A, PHOX2A, CRTAM, ART1, ADAP1, MYADML2, LYL1, KISS1, UTS2R,
ABCB1, SLC17A8, TG, RASL11A, DND1, LHX2, MOG, GSC2, CHST5, PRAM1, CARNS1, IL37, ZNF532, PATE2, GCM1, AHSG, TGM1, TRPM1, SLC51B, ANKRD7, TMPRSS13, HTR4, TMEM45B, GPR179, UCHL3,
ACTR3C, STMND1, CCR10, MAEL, SP100, PITX2, DBH, PSORS1C2, GRAPL, FRMPD2, DCST1, MROH2A, JAM2, MGMT, RFC1, TMEM161A, VWC2, C2CD4D, MAFA, RCOR2, GIGYF2, ZNHIT3, PCDHGB2, CD101, ARHGAP1,
BRCA2, NMT2, H2AC7, EPDR1, TNNC2, EIF2S2, CCND3, YIPF2, AGPAT5, LCN2, CRYGB, RIOX2, ZNF337, ZNF526, TRIM71, TTC27, TYW2, FAAP24, HYCC1, MAGI2, NUCLEOLIN, APPBP2, LIMD2, TSPAN14, PDGFB,
STMN2, ATF1, LRRC8C, CEP128, ZNF568, WDR1, TTF1, NTHL1, CTTN, SPEN, TENM2, TAPBP, MATN1, ADH4, GRIA3, CYC1, GUF1, MLLT1, CBL, KIF5C, RABL2B, ZNF66, CLDN1, CRYBG1, LIPI,
RUVBL2, CLU, SPAG17, SELENOH, CREG1, CDIPT

Decreased expression (112):
- ATP6V0A4 (ATPase H+ transporting V0 subunit a4)
- NKX3-1 (NK3 homeobox 1)
- TCP11L2 (t-complex 11 like 2)
- TRIM68 (tripartite motif containing 68)
- CWC27 (CWC27 spliceosome associated cyclophilin)
- CLASP2 (cytoplasmic linker associated protein 2)
- HRC (histidine rich calcium binding protein)
- NUDT19 (nudix hydrolase 19)
- MAST2 (microtubule associated serine/threonine kinase 2)
- TRAF1 (TNF receptor associated factor 1)
- TCL1A (TCL1 family AKT coactivator A)
- ATP23 (ATP23 metallopeptidase and ATP synthase assembly factor homolog)
- LYPD3 (LY6/PLAUR domain containing 3)
- RAB3IL1 (RAB3A interacting protein like 1)
- SHOX (SHOX homeobox)
- PTAFR (platelet activating factor receptor)
- GABRA4 (gamma-aminobutyric acid type A receptor subunit alpha4)
- THEM6 (thioesterase superfamily member 6)
- PADI3 (peptidyl arginine deiminase 3)
- S100A2 (S100 calcium binding protein A2)
- RASGRF1 (Ras protein specific guanine nucleotide releasing factor 1)
- CHTF8 (chromosome transmission fidelity factor 8)
- MGARP (mitochondria localized glutamic acid rich protein)
- FAM194C (family with sequence similarity 194 member C)
- SIAE (sialic acid acetylesterase)
- UNC45B (unc-45 myosin chaperone B)
- GYPB (glycophorin B (MNS blood group))
- UPB1 (beta-ureidopropionase 1)
- MYT1L (myelin transcription factor 1 like)
- PCDHA11 (protocadherin alpha 11)
- FOSL2 (FOS like 2, AP-1 transcription factor subunit)
- CEL (carboxyl ester lipase)
- ACTL6B (actin like 6B)
- C1QTNF1 (C1q and TNF related 1)
- PLA2G4B (phospholipase A2 group IVB)
- GOLGA6L10 (golgin A6 family like 10)
- ALX3 (ALX homeobox 3)
- DGAT2L6 (diacylglycerol O-acyltransferase 2 like 6)
- SERTAD4 (SERTA domain containing 4)
- EBF2 (EBF transcription factor 2)
- GDA (guanine deaminase)
- AOC3 (amine oxidase copper containing 3)
- CFAP90 (cilia and flagella associated protein 90)
- TMEM204 (transmembrane protein 204)
- SLC47A1 (solute carrier family 47 member 1)
- TNNI3K (TNNI3 interacting kinase)
- NDNF (neuron derived neurotrophic factor)
- S100A10 (S100 calcium binding protein A10)
- KCP (kielin cysteine rich BMP regulator)
- PLS1 (plastin 1)
- SLC12A7 (solute carrier family 12 member 7)
- STK32C (serine/threonine kinase 32C)
- ADISSP (adipose secreted signaling protein)
- FCHSD2 (FCH and double SH3 domains 2)
- TMEM131 (transmembrane protein 131)
- PFN1 (profilin 1)
- SYT7 (synaptotagmin 7)
- PRR12 (proline rich 12)
- TRIB3 (tribbles pseudokinase 3)
- CCND2 (cyclin D2)
- DNAH9 (dynein axonemal heavy chain 9)
- NHLRC3 (NHL repeat containing 3)
- GDPD2 (glycerophosphodiester phosphodiesterase domain containing 2)
- POLR2E (RNA polymerase II, I and III subunit E)
- CDK5 (cyclin dependent kinase 5)
- GAA (alpha glucosidase)
- TNFRSF10B (TNF receptor superfamily member 10b)
- ARHGEF19 (Rho guanine nucleotide exchange factor 19)
- MED26 (mediator complex subunit 26)
- MRPL1 (mitochondrial ribosomal protein L1)
- COX15 (cytochrome c oxidase assembly factor COX15)
- ADPRH (ADP-ribosylarginine hydrolase)
- C1orf116 (chromosome 1 open reading frame 116)
- SPATA18 (spermatogenesis associated 18)
- C7orf25 (chromosome 7 open reading frame 25)
- IGSF21 (immunoglobin superfamily member 21)
- EYA4 (EYA transcriptional coactivator and phosphatase 4)
- MESD (mesoderm development LRP chaperone)
- LPIN3 (lipin 3)
- RHBDL2 (rhomboid like 2)
- NBPF20 (NBPF member 20)
- YBX1 (Y-box binding protein 1)
- ELK4 (ETS transcription factor ELK4)
- SIPA1L3 (signal induced proliferation associated 1 like 3)
- DTX4 (deltex E3 ubiquitin ligase 4)
- TEX2 (testis expressed 2)
- PRKCSH (PRKCSH beta subunit of glucosidase II)
- VENTX (VENT homeobox)
- ZBBX (zinc finger B-box domain containing)
- IFI27 (interferon alpha inducible protein 27)
- DHODH (dihydroorotate dehydrogenase (quinone))
- FBXL3 (F-box and leucine rich repeat protein 3)
- POLD4 (DNA polymerase delta 4, accessory subunit)
- FGFR4 (fibroblast growth factor receptor 4)
- PNPLA7 (patatin like domain 7, lysophospholipase)
- SPDYE12 (speedy/RINGO cell cycle regulator family member E12)
- PIGO (phosphatidylinositol glycan anchor biosynthesis class O)
- ANKRD6 (ankyrin repeat domain 6)
- TMTC2 (transmembrane O-mannosyltransferase targeting cadherins 2)
- YIF1A (Yip1 interacting factor homolog A, membrane trafficking protein)
- FN3KRP (fructosamine 3 kinase related protein)
- CFAP68 (cilia and flagella associated protein 68)
- CEPT1 (choline/ethanolamine phosphotransferase 1)
- EPB41L3 (erythrocyte membrane protein band 4.1 like 3)
- SLC17A5 (solute carrier family 17 member 5)
- AMIGO1 (adhesion molecule with Ig like domain 1)
- CYP27A1 (cytochrome P450 family 27 subfamily A member 1)
- OCLN (occludin)
- XKR5 (XK related 5)
- DYNC2I1 (dynein 2 intermediate chain 1)
- PCNX1 (pecanex 1)
- MRPL11 (mitochondrial ribosomal protein L11)
